Organism: Mus musculus (genes given as human orthologs)
Source: Harmonizome dataset RummaGEO Gene Perturbation Signatures
Set type: gene perturbation
Association: gene-gene perturbation associations by differential expression of genes across RNA-seq samples from NCBI GEO
Measurement: gene expression by RNA-seq

Increased expression (773):
BICDL1, DAPK1, ZNF23, TMEM266, C12orf56, CTXND1, IL1B, ACAT1, GALNT10, BEST2, PSMB10, APOE, STK4, GP1BB, PGM3, SDC2, NFATC2, KCNJ16, B3GNT6, SIDT1, WDSUB1, POU3F1, C1GALT1, FLYWCH1, EGR4,
MIXL1, PGAP3, MYO1F, GSTK1, SLC5A9, PSMB9, TRIM3, CIITA, CAMKK1, SYTL4, CRACR2A, PITX2, SHANK2, MMP2, GOPC, CYP21A2, H3C1, TTYH3, DAGLA, CFAP45, CD68, RGS1, JUN, PLXNC1, STX17,
CD63, CITED4, SIL1, RAPGEF3, PSEN2, NLRC5, SMIM31, S100A8, EIF2B2, SCO1, SHH, BSN, GFUS, KCTD15, SPSB3, UNC5CL, AQP1, DIXDC1, TRIR, SPATS2L, MBOAT2, TRIB2, IGFBP4, SFT2D3, RHOJ,
TGM5, DNAJB1, ETV5, CARHSP1, RAF1, COASY, FHOD1, ETNPPL, H3C13, CGREF1, ACVR1C, SHF, CMPK2, IER2, CNPPD1, MUC5B, NTN4, SLC44A3, RHBG, PIGK, PLET1, MPDU1, PCCA, USP18, SLC2A8,
CYTH3, B4GALNT1, NR4A2, APMAP, TSPAN13, ESYT3, BAD, LMF1, LDHB, PECR, KDSR, GLDC, RAB43, INPP5D, GCNT3, CLINT1, FGGY, VMAC, PRR5, DUOX1, BCL2L10, CHRD, ILKAP, MCEMP1, NOD2,
LRP12, CCN1, SLC2A10, RPS13, PPIB, TYROBP, DAB2, ZNF25, SP100, SDSL, KRT15, TAPBPL, SLC25A16, FOXP4, OGN, RCN1, ADGRE5, TMEM38B, FKBP7, TXNDC11, TAP2, GORASP2, SPDEF, PTGER4, EYA2,
LSM7, NTPCR, BEND5, RNF130, C11orf16, TMEM181, PSMB8, AKAP19, LRRC17, VPS33B, RAB3D, NLRX1, SOX6, NLRC4, KDELR3, PCDHGC4, UBXN10, S100A9, DNAJA4, CPQ, CRACR2B, CDC42EP4, THBD, DUOX2, GOLGA5,
ZDHHC1, DDRGK1, ADGRG1, ERLEC1, SYT10, PCSK7, MYORG, ID4, JADE2, PRRT1B, DAGLB, FST, KCNK1, CHPT1, ATP2C2, ADPRHL1, CATSPERG, IRF1, FLRT2, HSPB7, FUCA1, ZNF703, MOB3C, FFAR4, ABRACL,
OVOL2, KLF5, TTC17, ACTR5, KCTD12, ATOH1, TRMU, PABPN1L, SMIM14, TBC1D20, IQCN, PIK3AP1, SLA, TXNRD3, MOB2, LAYN, SLC39A7, TRIQK, IRF8, CAPNS1, EGR1, TM9SF1, BRMS1, FAM3D, RPS23,
LIMCH1, GRAP2, POMGNT2, CPNE2, PDIA3, PLA2G2A, MLH1, LRG1, PRR7, LMCD1, CSRP1, RPL27, FRMD3, LGALS9, PIM3, QSOX1, GRIN2D, ARSG, MCF2L, HNMT, TINAGL1, GMDS, MPZL1, SCARA3, C1orf198,
ST6GALNAC6, ERLN, EGF, ELAPOR1, CCNO, STIM2, PLEKHG5, EGR3, TMEM219, FOSB, SLC25A29, PRODH, SMIM5, GRHL1, CBFA2T3, CD74, RNF144B, CHPF2, SAMHD1, CUL9, DPYD, RASD1, SNX11, ANKS6, TMCO4,
SDC3, TM9SF2, PCCB, ST6GAL1, CLEC4E, KCNH2, PIWIL4, NME9, PIK3CD, UBALD1, NLRP3, F13A1, WNK2, ATP6V0A4, TTC39A, PSME2, TMEM156, SLC43A2, DPM3, CACNA1B, MCOLN2, TMC5, NECTIN1, TAT, HSPB8,
PTPRN2, PXYLP1, ART5, ADAMTS17, G6PC3, PITHD1, ZC3H12A, PPP1R15A, TMC1, AIFM3, SELENOS, RCN2, CSF3, GARIN4, FAM107B, C1QTNF6, TBC1D8, MFSD6L, TOM1, GUK1, ACY1, PRMT9, EEPD1, DUOXA2, ABCG1,
GALNT12, PRKRIP1, TXNDC5, GMNC, KCNMA1, STARD3, BHMT2, SLC12A8, NXPH3, NUAK2, LRRC26, EBPL, KCNK6, TMEM165, WTIP, TNIP2, CCPG1, F7, ATPAF1, RAB27B, TRIM10, ENTREP2, UPF3A, PDE2A, LAG3,
LHX3, ADAM18, KLC2, P2RX1, GJB1, NHLRC1, TRIOBP, RASA4, DTD2, HEPACAM2, PLPP1, SELENOO, YIPF1, OSBPL7, B3GALT2, RPL36A, RPS27A, COX6B2, ZFP36, FOXJ1, HIVEP3, EVA1A, TMEM250, FFAR2, SYNE4,
CHST13, ART1, TOR1AIP1, RNASEH1, C1QB, MXD4, PDCD4, FZD9, P2RX4, NFATC1, EID1, FN1, SMPD2, INSRR, CDPF1, EMILIN1, TTLL11, SPINK4, VSIG10L, LDLRAD1, RTCB, PPP3CA, ETS2, SNAI1, RAB2A,
SCN8A, CDK17, SHLD2, IL17C, DNAJC12, B4GALT4, CLEC7A, PMM2, ADRM1, BTRC, DMGDH, NR4A1, BORCS5, IL11RA, RPL8, AXL, TAP1, PLPP3, UQCC6, UBA7, CHST4, TTYH1, SH3BGRL2, SOCS3, WASHC1,
RPL3, GRK3, PCSK1, HAVCR2, IRF9, SCGB3A1, CHRM1, ASPSCR1, GPNMB, KLHDC8A, RITA1, COL3A1, ANAPC13, GOLIM4, ST6GALNAC2, SPRY1, GNE, KIT, FUT4, SMCO4, ERICH2, TNFAIP8, EIF6, GPRASP3, ZBTB42,
ALOX5AP, H1-10, MANSC1, CAPN1, ATF3, TRIM21, UFC1, TRIM72, HFE, TEKTIP1, MYCN, SLC27A1, HES6, LDAF1, TMEM44, TMEM234, C1orf74, BAG1, TIMM17B, TNK2, ZSCAN25, RIPPLY1, CCDC3, GPR155, DRAP1,
DMRTA1, ARFIP2, H6PD, ZBTB16, ESR1, IL4R, SLC36A4, CCDC149, MCRIP2, CRACDL, RAMP1, ZBTB8A, DUSP1, GKAP1, GPR180, ACKR3, NKD1, MRPL57, PIGT, HLA-DQA1, SLC7A4, HPD, DUSP2, INAFM1, RBP4,
RAB27A, CYP4V2, FAM178B, CEP126, ZNRF1, PGGHG, LYPLA2, GAS6, GNG10, HRH1, KDF1, RUSF1, ICA1, PRTN3, CXCR4, IGF2BP1, DNAJB4, CD36, MAGED2, BEX2, RHBDL3, BCKDHA, EHD4, IVNS1ABP, LRIG3,
CEBPD, PGBDF, TM9SF3, SLC50A1, EGR2, PACSIN1, MARCO, PTOV1, GJB3, GOLM2, PDE1B, CLDN9, MYO3A, CLEC4D, C1QC, CKAP4, MON1A, SACK1F, ARHGAP24, CREB3L4, OSMR, AMIGO3, SCNN1B, PRUNE2, ANGPTL2,
NCKAP1L, VSIR, OAZ2, PGCKA1, TPD52L1, PCIF1, ZER1, C19orf25, NRBP2, KCTD14, NACC2, GHRL, NRTN, ZG16, GORAB, ENTPD6, CTNNBIP1, CLDN2, MYOT, MATN2, WHR1, FBXO31, ASTE1, SLC41A2, SYNGR2,
SGK3, ACSS1, YIPF6, MARCHF2, FAM229A, ITPKB, ATP2A3, GUCY2C, CAMTA1, FRY, FXYD2, PDE11A, AMPD3, SPP1, ASRGL1, MRPS28, CXXC5, MTCH1, BACE2, DCDC2, MIMS2, DYNC1I1, STAT3, ITGB2, PON2,
PPFIA4, SV2C, PHYHIP, TPSG1, MLPH, CFAP299, TPPP3, MINDY1, AUTS2, SCARB2, MMP28, SORBS3, NHERF2, CREB3L1, CHRNA1, NR4A3, BMX, FBXW4, LSP1, SLC48A1, SLC25A35, KCTD5, CDC42EP3, TUBB2A, RABEPK,
GADD45G, ENDOV, GLT1D1, PAM16, C1QA, FUT2, FKBP5, RSAD2, GPRC5B, SCYL1, DIO3, SMIM10L1, AVIL, FOS, SLC39A11, TMEM59, KCNH3, IPO8, RETNLB, RBCK1, LRRIQ3, SYBU, RAB37, LCN2, BMP8A,
SLC9D1, MCUB, ADGRD1, RGS16, LRPAP1, DMTN, CDK5RAP3, IL1R2, KLF2, FNDC5, RPL13, LANCL1, CD52, FPGT, HK3, MUC19, BPGM, NTN5, TESC, PLA2G10, PCNX1, FGR, GRID2, THBS1, RAP1GAP,
PDE4B, EMC7, REX1BD, STARD8, TGM2, ZNF575, FXYD3, C3orf70, POLR3D, ADAMTS3, TFPT, CRYBB3, FSTL4, GRAMD1A, MUC6, KCNK13, FBXL4, CYBB, KHDC3L, PDE8A, GPR27, MUC3A, SIK1, MCTP1, PTGFR,
SLC43A1, CACNA1G, DDAH1, NTMT1, NAGLU, RNF150, TMED3, GFI1, NFIL3, PGS1, TUSC1, F2RL3, B3GNT9, CARD11, CR1L, EPHX4, MARCKSL1, SLC16A6, LYL1, LPCAT2, INPP1, CBS, COQ7, MS4A7, ARHGAP25,
EFCAB7, CYB561, PARP12, TIFA, CALHM2, GPR183, ABCA1, IL1R1, CLEC14A, AGR2, CD300LF, N4BP2L1, PMEPA1, CA8, DLL4, PMEL, TNFRSF25, ADGRG2, SRGN, PALMD, FSTL1, PLAAT3, MVB12B, NPDC1, FAH,
SLC27A2, PDIA5, HSD11B2, ERI3, ETS1, BEND7, RAI2, BCAS1, LDLRAD4, LYPD6B, ANO7, HSD3B7, ACAD8, ZNF202, KCNN4, TMEM183A, SURF6, OGFR, DHPS, ZNF18, CLEC5A, PCK1, CD24

Decreased expression (467):
PGK1, ANXA4, WWTR1, ANO3, A1CF, CISH, RALGPS2, TNNI1, FANCG, TINAG, ITGB3BP, TSPAN4, PSAPL1, SPECC1, MAOA, KIF1A, PRICKLE2, HMGCS1, SCUBE3, GPR162, G6PD, SLC24A3, DNM1L, HOXD10, WWP1,
RASSF8, STAG2, NTNG1, WFDC8, ITIH5, TLCD1, PTGS2, CAMSAP2, HSPA4L, HOXD11, IL18R1, PRRG4, COTL1, CHAC1, PNMA8A, HCCS, RNF212, DDC, PSAT1, TBC1D14, MRC1, PLA2G3, ATCAY, CXCL16, SEMA3C,
MYL6B, TMEM106B, KLHL28, SNX25, STN1, RIMBP2, ZFP57, KRT84, PLEKHG2, SLC35E4, PHLDA2, RUNDC3B, MAPK10, FAM221B, BAIAP3, CA2, AHNAK, MSMO1, CAPZA1, LZIC, CNN2, STX16, PGAP1, RFX5, HUNK,
BCL2L11, OR51C1, OPHN1, RAB30, PTBP3, CDHR3, RPS6KA3, FLNC, TUBB3, PPL, ARHGAP35, TACSTD2, BMPR1A, B4GALT2, ADD2, PPME1, ARHGAP42, FOXG1, ABCC1, SPATA3, SLC11A2, QSOX2, GABRR2, BNIP3, SLC26A2,
TMEM170B, TM4SF1, SENP7, PAG1, PIK3C2A, IRF6, NPAS2, GPC1, DPT, KCTD11, GPD2, RAP1GDS1, TMC2, WWC1, GALM, SPMIP3, DSE, SPON2, NEURL3, PINLYP, SLC37A2, PROM2, WFDC2, JPH4, TMEM255A,
BTBD3, CLEC1B, TTC14, MAPK11, SLC16A3, RGS11, RPRD1A, KLK10, LDHA, MGAT4A, UNC80, SPIN4, LSS, CSAD, SH3BGRL, VDR, SH3D19, MYCBP2, ZMYND8, NPNT, P2RY14, IKBKE, ABTB3, RAP2C, SFTPB,
TNFRSF10B, SCN3A, PRMT2IP, MAGT1, SPOCK1, HMGCR, FGD4, EGLN3, SNRNP25, PDLIM4, SPACA6, PTPRD, VGLL3, MSLN, SBNO1, MVD, REPIN1, PSCA, XIAP, NOL4, KIF3A, HMGCLL1, VEZT, HIVEP2, GPRIN3,
AJUBA, DENND5B, STAB2, DUSP14, GABRP, AGGF1, CTNS, KDM3A, WDR54, RLF, PTGES, SHOX2, AK4, FZD7, PGAM1, SREBF2, GMFB, EMP2, PLCD3, CCSER2, DAPP1, MYPOP, ZNF775, PPP1R18, MSN,
SGIP1, TERT, MYOF, PKM, NRG3, CYP1A1, FAM135A, DDIT4L, MEX3C, FDFT1, FGFBP1, PITPNC1, TCF7L1, HNRNPLL, SQLE, FRMD8, DESI2, ABCC2, PKMYT1, HMG20A, TNKS2, IDI1, FUNDC1, ARL5A, EDA2R,
SHMT2, SEC14L2, UBXN7, PDHX, MPP1, SLC25A37, SLC26A3, GP6, GABRB3, PANK3, SMOC1, CHST11, CCP110, VSTM5, DSG3, SNX5, RCOR2, MT4, MBD5, CDKL1, RNF19A, COXFA4L2, LAMC1, PFKFB3, CCDC50,
SEMA4F, NABP1, MIF, RAB3C, PCYT1B, ADARB2, NPEPPS, ADSS2, SLC16A1, ADGRA2, SLC31A1, PDE7A, GYS1, SLC25A13, CLASP1, HPSE2, TNFRSF11B, OXR1, VPS35, SYT16, NFAT5, NEFM, KCNS3, PIGN, GALNT9,
HOXD13, DSG4, PHLDA3, TM4SF4, EPHA2, ABCC4, SLC38A11, ADH1C, TSPYL4, TREX2, ITCH, ASCL1, LOXL4, ADM2, IRF2, CSNK1G1, CDK14, ARHGAP40, LARGE1, TRIML1, INSM1, PDE5A, ADAMTSL5, CYP51A1, NEURL1B,
ME2, IGSF9B, PKLR, NOCT, MAOB, FYTTD1, TSGA10, KIAA0040, AP3B1, TACC2, CYB5B, EPM2AIP1, KRT39, AP1S3, HMOX1, WDFY1, MRPS6, ATAT1, PALM3, CUBN, OXSM, NARF, SLC25A48, GLS, RICTOR,
PPP2R5D, CNTNAP1, CAVIN1, LRRN3, OSBPL9, CELF3, ENO3, PSRC1, SLC7A11, SAMD4A, HNRNPUL1, ETV1, GRHL3, MAP2K4, PLS1, SMTNL2, PRR9, EFNA5, IGFBP3, DHCR24, CYSRT1, SYT12, FRRS1, PRSS50, SLC38A2,
BRWD3, ZBTB18, CD2AP, CRYBG1, AGFG1, NEFL, CLTC, FLNA, ATP11A, HAS1, USP32, C3orf18, ATG9B, PLEKHD1, SLC12A6, E2F3, TTC16, SCG2, TNIP3, PDGFA, WNT7A, PDP2, GAS2L3, SC5D, RIC1,
PGAP2, OGDHL, MPZL3, ALDH3A1, PLGRKT, DHRS1, PYY, IL1RN, COA5, RNF125, OGT, CCNG1, ZNF608, CYP11A1, SYT9, HOXD12, STRN, THSD7A, NOPCHAP1, SLC38A6, SLC9A4, PDK1, P2RY1, ABCB1, TUBGCP4,
B4GALT6, LIF, CNOT7, PIGM, PLAT, GLIS2, PKN2, DCPH1, IVL, SGPL1, TJP1, NCOA4, CNOT6L, TBC1D1, MOSPD2, RAI14, SLC16A11, TRPM6, HMBOX1, SLC5A3, DGLUCY, SLC30A4, ACSL5, PATJ, UHMK1,
TRIM27, CDH16, MAPK1IP1L, STAM, LRP11, TEX53, FGF19, RDX, ZNF280B, RDH11, AP1S2, ELOVL6, ACAN, SYT8, TNNI2, EPHX1, OXSR1, LIN7C, DEPDC7, GARS1, EFCAB9, TMEM237, VWA5B2, DYNC1I2, CA9,
SIX6, MATCAP1, PHGDH, ATP7B, SESN3, SOS2, USP35, INSL5, FAM20C, ABI3, MUC16, CLCF1, HPCAL4, EVX2, NAB2, TTBK2, ETV3L

Set: GSE234340_3_v_7_muc2_mouse
wt control organoids 72 hours (control 72h intestinal epithelium colonic time intestine vs gli1creert2 alk3 loxp mice muc2 mcherry cells colon (ga3m2 intestinal epithelium positive knockout gli1+ tamoxifen subcutaneous injection time day 30 intestine (RummaGEO, )
Study: GSE234340
Link: https://rummageo.com/term-search?q=GSE234340
